Organism: Homo sapiens
Source: Enrichr library L1000 Kinase and GPCR Perturbations
Set type: genes differentially expressed after knockdown, knockout, mutation or overexpression of the named gene
Resource: https://clue.io/

Up-regulated or higher (300):
ABL2, ADAM11, ADAM30, ADAT1, ADCY9, AFDN, AGGF1, AGTPBP1, ALAS1, AMACR, ANKS1B, ANKZF1, APC, ARHGEF12, ARID3A, ASIC3, ASMT, ASPHD1, ATG9A, ATP5F1B, B3GALT5, BAP1, BLVRA, BMP10, BMS1,
BRD1, CACNG2, CAMSAP1, CC2D2B, CCR4, CCZ1B, CD247, CD37, CDH22, CDH5, CEACAM4, CEP104, CFAP46, CFAP69, CHEK1, CHRM2, CHUK, CIAO3, CLP1, CNTNAP3B, COL4A1, COLGALT2, CPSF4, CREB3L1, CRTAM,
CRTC3, CTAGE1, CTIF, CYP27B1, DBF4B, DBT, DCAF1, DCAF13, DCP1A, DDX3Y, DKK2, DNAI1, DOCK3, DOCK5, DOP1A, DRC3, DTNB, DUS2, DUSP12, E4F1, EDC3, EFCAB14, EIF1, ELAC2, ELK4,
EMX1, EPCAM, EPN2, ERBB4, ERC1, EZH1, FAM120C, FAM204A, FBXL4, FLJ20712, FNDC3A, FNTA, FTO, FUBP1, G6PC2, GAS8-AS1, GEMIN7, GNAI1, GNAT2, GOLGB1, GPER1, GPR161, GRIA3, GRIN1, GRIN2A,
GRM1, GRM5, H1-5, H2BC12, H3C6, HAUS3, HEATR1, HERC4, HMBOX1, HMGCL, HOXA11, HSPA14, ID2, IGF2R, IL12RB2, IL15, IL18RAP, IQCK, IQSEC3, ISYNA1, ITGA2, KANK3, KCNC1, KCNJ1, KCNJ14,
KCNN1, KCNS1, KCNV1, KCTD20, KDM5A, KIR2DL4, KIR3DS1, KLKB1, KRT31, KRT75, KRTAP1-1, LAG3, LARP7, LASP1, LCMT2, LCP2, LIAS, LIMK2, LINC00652, LMO7, LOC441204, LRP2BP, LRRC40, LRRC41, LZTS3,
MACO1, MAGI2, MANEA, MAP2K5, MBOAT7, MCC, MECP2, MGAT2, MGAT5, MIP, MMP27, MOSPD1, MSH4, MTMR8, MYH3, MYL12B, MYL4, MYL5, MYO5A, NEK11, NEURL1, NLGN4Y, NOL10, NOP14, NR0B2,
NSUN7, NUP153, OCLN, OCRL, OGFOD2, OGT, OR2C1, OR2S2, P2RY13, PAFAH1B2, PAK5, PAOX, PARP6, PASK, PAX2, PDE1B, PFDN6, PGS1, PHKA2, PHYHIP, PIERCE1, PIK3C3, PKD2L2, PMFBP1, POLH,
POLI, POPDC2, PPP4R4, PRKCQ, PROP1, RAB3GAP2, RAB6B, RAD1, RAMP3, RAP1GAP, REPS1, RGS12, RGSL1, RHOBTB2, RLN2, RNF208, ROCK2, RPL32, RPL34, RPL35A, RPL37, RPL39, RPL6, RPP38, RPS24,
RPS6KA2, RRN3P1, RWDD2A, SAP30L-AS1, SARDH, SAYSD1, SCAND2P, SEL1L, SEPTIN11, SESN1, SIAH1, SIM1, SLC29A1, SLC34A1, SLC5A12, SLC6A13, SLC6A6, SLCO2A1, SNAP25, SNAPC3, SNX13, SNX29P2, SPA17, SPATA2, SPATA2L,
SRP14, SSBP2, SSX5, SYK, SYNRG, SZT2, TAF1C, TANC2, TARBP1, TBC1D12, TCTN1, TDRD7, TESC, TIPARP, TIPRL, TK2, TM9SF2, TMEM53, TREH, TRHR, TSKS, TTYH1, UBE3B, UMPS, URB1,
USP34, UTY, VSIG4, WIF1, WSCD2, WWOX, XIAP, YIPF3, YWHAH-AS1, ZDHHC14, ZFP2, ZFY, ZMYM6, ZNF211, ZNF280B, ZNF287, ZNF395, ZNF43, ZNF460, ZNF484, ZNF669, ZNF696, ZNF79, ZNRD2, ZSCAN26

Down-regulated or lower (300):
TUBA4B, ABO, MAZ, UTP20, ATAD2B, CASP7, LGALSL, CDKN2D, COX6B1, MKRN3, TRGV5, ICMT, PUF60, NECAB2, SKP1, KIF1C, IL2RA, EIF3K, SAA3P, TCN2, LEPROT, CA10, ORC2, UBE2M, RBM39,
CSNK1G3, RND1, VAC14, CDH8, DUSP3, PAX3, GMEB2, ATP5PD, PPIA, CPNE3, CAMK2G, RAB35, ADRB3, APOBEC3F, COA7, ARRB1, LMX1B, SFSWAP, TONSL, RDH8, CLTA, ARHGAP33, SSTR1, SLC22A14, HDAC7,
NKX2-8, H3C3, KCTD2, UNG, ANK1, KCNQ4, NUP98, RPL30, CYCS, DCUN1D4, SLC9A8, TOM1, SLC35A3, MAS1, EVPL, DHPS, IFNAR2, STK11, NKX6-1, IARS2, ELF3, GTF2A1, ARHGEF40, TBXAS1, ALDOAP2,
JPH2, CYTL1, SLC8A1, RNH1, CD5, CLCN1, MAGEB3, PAPPA, ABCB4, CCL22, UCKL1, TGM1, PRDM12, NUP188, ZFPL1, MAGEL2, GRIK1, INKA2, ACTR6, ACADVL, MMP17, NUDT15, MXD3, LOC100129648, GAN,
APBA1, RPS10, PDX1, SPRR2C, TNFRSF21, MLPH, FAM182B, NSL1, LYSET, HIF1AN, DSCC1, SMO, AHCYL1, MLYCD, HUS1, DRD3, SMAD9, HUNK, CFAP70, PUS1, USP10, SLC25A42, RPS6KA1, CDC25A, SBNO2,
CCDC85B, CNIH1, TAS2R13, GLI1, ETV2, ABCC1, PRKCG, NUP85, UBE2L6, SLC18A3, THRA, CIDEC, OSM, GPR68, KHDRBS1, SIX6, DNAJA3, NACAD, RPS13, KDSR, PPFIA2, CCDC28A, TMCO1, ID2B, CRCT1,
MAP3K10, ZFTRAF1, KRT33B, LOC100506571, MAPK8IP1, LOC729799, FGF17, VPS52, PDCD6IP, S100G, IGHA1, SH2B1, ADAM15, ATMIN, POU3F1, PLCB3, PPP2R5E, RPS15A, BCAN, SLC35F2, ASIC2, HSPA8, FUZ, DUSP4, REST,
CSF1, CTDNEP1, EIF4A3, MDFI, ZAP70, TSC22D2, SLC15A1, RPL13A, ACKR2, PLSCR1, CENPO, POU6F1, HCG26, RUSF1, PLCB1, TAAR3P, STARD8, RECQL5, RXFP3, MYH13, DMPK, GPR75, ADAM8, THADA, PLCB2,
TSC22D4, APOL6, ZNF410, ATP1B4, TNXB, LINC01558, RINT1, ARF3, CREBBP, ALDH9A1, GFM1, CKAP4, ABCB11, CABP5, BRD7P3, DPY19L1, ALG12, HABP4, TMEM63A, DNM1, HIVEP3, PDC, GAMT, ZNF783, DCLK2,
GLB1L, VAPB, OR10C1, SLC39A9, NPM3, PFN1, LFNG, CHMP1A, LPP, XBP1, ERN2, DCLRE1B, SLC28A3, FAM110D, BNIP1, FOXL1, PTGDR2, MAB21L4, PRSS53, PURA, OR1D2, ETV4, ARR3, SZRD1, NECAB3,
SRSF9, FGF23, MRPS27, ESR1, URGCP, GNB2, MIIP, ATP5MC3, KIR3DX1, GABARAPL2, CEBPA, MAPK4, CHMP2A, PNPLA2, SLC43A1, ZNF639, FZR1, PARP1, STMN3, C6orf15, FGF3, PIGC, RAB3IL1, CENPA, OR52A1,
CIZ1, COG4, CADM3, IKZF4, SOCS3, HBEGF, ATP2B4, NDUFA6, PADI1, DSN1, MORF4L1, H2BC13, ACO1, ST3GAL2, C11orf58, CDX4, NTN3, CTSZ, MAPRE3, SORBS1, ILK, TBC1D5, LIMK1, GFRA3, CYP27A1

Gene set: PTGFR knockdown 96h A375
